# MTF2 KD MOUSE GSE16364 CREEDSID GENE 1355 UP

Organism: Mus musculus (genes given as human orthologs)
Source: ChEA3 benchmark signatures
Content: genes that go up after a single transcription factor is knocked out, knocked down or overexpressed (GEO study)

Genes (213):
ACADM, ACTL6A, ASS1, ATP5F1B, ATP5PD, ATP5PF, ATP6V1A, BIRC5, BNIP3, CACYBP, CCNB1IP1, CCNE1, CCT6A, CD9, CDC5L, CEP55, CGGBP1, CHCHD10, CHCHD2, CISD3, COX4I1, COX5A, COX6A1, COX6C, COX7A2,
CRIPTO, CSRP2, CYC1, DARS1, DCTPP1, DHX16, DKC1, DNAJC7, DNMT3L, DPPA2, DPPA4, DPY30, ECT2, EED, EEF1B2, EEF1E1, EIF1, EIF2S2, EIF3K, EIF4A1, EIF4A2, ENAH, ERAS, ERO1A, ESRRB,
ETFB, EZH2, FAM25C, FBLIM1, FBXO15, FBXO5, FGF4, FIG4, G3BP2, GABARAPL2, GFPT2, GPX4, GSTA4, GSTP1, GTSF1L, H2AX, H2AZ2, HAT1, HCK, HEXB, HIGD2A, HSF2BP, HSPB1, HSPE1, IFITM1,
IFITM2, IMPDH2, IVNS1ABP, JADE1, JAM2, JARID2, KAT6B, KDM1A, KDM5B, KLF10, KLF2, KLF4, KPNA2, L1TD1, LAP3, LGALS3, LRRC34, MANBA, MAT2B, MCL1, MCM3, MCM5, MKRN1, MORC1, MREG,
MRPL39, MSH6, MYBL2, NANOG, NDUFB11, NDUFB5, NDUFB6, NDUFV1, NDUFV3, NFKBIA, NPHS1, NR0B1, NSUN2, OOEP, PAICS, PARP1, PCNA, PDK1, PFKP, POU5F1, PPP1CC, PRPF8, PSMA6, PSMB4, PSPH,
PTMA, QDPR, RAD21, RDM1, RFC5, RIF1, RNF125, RNF138, RPA1, RPL12, RPL13, RPL22, RPL22L1, RPL26, RPL34, RPL35A, RPL36A, RPL36AL, RPL39L, RPS11, RPS13, RPS24, RPS25, RPS27A, RPS29,
RPS4XP3, RPS7, RRM2, RUVBL2, SALL1, SAMM50, SCPEP1, SDHB, SDHC, SENP3, SEPHS2, SF3B1, SGK1, SIRT1, SLC25A5, SLC29A1, SLC6A8, SNHG1, SNHG3, SNHG6, SNHG8, SNRPD2, SNX2, SNX5, SOCS3,
SOD2, SOX2, SPP1, SRSF7, SSR2, STMN1, STMN2, SUGT1, SUN1, SUZ12, TCEA1, TCL1A, TDH, TET1, TIPARP, TIPIN, TMEM64, TOMM5, TOP2A, TRAPPC8, TUBB2B, TWF2, UBA2, UBALD2, UBE2A,
UBR5, ULK1, UPP1, UQCRC1, UQCRFS1, URAHP, URI1, WTAP, ZCCHC10, ZFP42, ZIC3, ZMYM1, ZWILCH
